# BRD-K64730761

Organism: Homo sapiens
Source: Harmonizome dataset LINCS L1000 CMAP Chemical Perturbation Consensus Signatures
Set type: small molecule perturbation
Association: gene-small molecule associations by differential expression of gene following small molecule perturbation
Measurement: gene expression by L1000 assay

Increased expression (223):
PCGF1, KIAA0319L, WDR45, ASB8, RPL23AP7, CFDP1, ICAM1, BSDC1, PSG9, FLCN, MRM3, TSPAN5, MAP3K20, ADAM17, AIRIM, SPRY4, MAB21L1, VEGFA, RAB31, C1QTNF1, TPST2, USP27X, LYRM4, ZNF669, RFNG,
ADAT1, SCARB2, CHRD, OGFOD1, SDAD1, PVR, STX8, WNT16, XPNPEP3, ZKSCAN8, MPP3, GTF2H3, CHKB, BCL3, TSN, TRIM2, SPRY2, JUND, IGF2BP2, GOSR2, SF3A3, STAG3L4, GRAMD4, DCAF16, CIAO3,
SLC12A7, SYNJ2BP, KCNJ3, ARSJ, SERPINB1, RND3, CDK10, ZP2, FYN, GLOD4, AVPR1A, ACOX2, RIMS2, TBC1D9, KLHDC2, PLPP3, SPARCL1, CRYGA, FKBP9, NES, SCNN1G, IGFBP7, CUTA, GBA1LP, KLF9,
NOL10, TTC38, FBXL18, NCBP3, CEP112, CSNK1D, CXXC4, PBXIP1, MINK1, DIS3, REX1BD, NAA40, GUSB, ETV5, CENPT, NIP7, MAPK8IP3, CD72, FERMT2, ZNF580, PLVAP, LSG1, CXCL14, F2R, ZNF611,
MT1X, BANF1, GRK5, DIO1, NTRK2, ZSCAN12, ASTN2, MT1H, PROX1, NRIP3, SPG7, SCN1B, EMC1, ZNF23, CSRP2, TRIM3, PHF1, ARID5A, PRKG1, AKR7A3, RENBP, EN2, SLC1A7, NME6, LMOD1,
CNPY3, TXNL4B, TRPA1, PPFIA4, H2BC5, ERAL1, NR1H4, SEMG1, METTL17, FGF12, ANG, GABRG2, LAMB2, GALNT8, MTRR, RHCG, PIK3IP1, PLAC1, NRXN2, PAQR3, PAFAH2, ARNT2, ITGA1, KRT38, BCOR,
FOXK2, PHC2, ANAPC2, DERL2, ZNF136, SCIN, ASB1, TCEAL1, AMELY, TCF7, IL1B, HIP1R, CD302, GID4, MT1HL1, VNN1, ARID4B, KDM6B, GEM, MARCKSL1, FAM193B, TLE3, VPS37B, CACNA2D1, GGT1,
MID1, PDE1C, TAF1C, RBM48, LINC01278, CERT1, PEF1, ZAP70, MID2, OPRPN, NUCB1, HOXA7, PRR15L, ZNF785, TRMT1, SCG5, ADAMTSL2, KCNIP1, TCP10L3, SPSB1, TMEM260, ABCC8, CCL20, EPB41L5, CNNM3,
GSTK1, TES, IGF2BP3, PTHLH, EPPIN, PDK2, CD28, PPP2R5B, TMEM204, ZNF721, CEMIP, NAV2, MTTP, CXCR4, IER2, SLC2A2, TRIM9, WRNIP1, CASP6, RAP1GAP2, AGO3, NGFR, SLC5A1

Decreased expression (237):
CDC123, DAPK1, CASK, DCTD, E2F5, TEKT2, ETFA, GLO1, TFG, PER3, ZNF106, PHKB, AP3B1, SEPHS1, RPSA, CHAF1B, PTTG1IP, MAD2L1BP, GYG2, RPS6KA5, THOC2, PSMC1, ARFGEF1, FAM171A1, CAPRIN1,
FOXJ1, RALB, ARPC2, GCNT1, ANAPC1, DNAAF11, UBE2A, PGR, MSH2, NPHP4, CCT6A, DHX57, STRN, CDK2, NSG1, TUBA4B, PEX11B, ATAD2, CSNK2A1, HSP90AA1, JAK2, URI1, XRCC5, PITRM1, TJP2,
PABPC3, LRRC42, UBE2V1, IDE, TFDP1, C11orf58, ADPGK, TDRD7, SPON1, PDIA5, ATP6V1A, LUC7L2, EIF2S2, ASF1B, CRLF1, NPY1R, RDH8, TLR8, ASIC2, SEPTIN2, NCOA4, PHF20L1, FIRRM, ME2, LRBA,
RXRA, SAMD9, ZBBX, STIMATE, ZBTB14, NDUFS3, GNAI2, ALDH18A1, NUP98, ATP10A, SMCHD1, TXNL4A, WNK1, CAPN3, UBR5, SEPTIN8, RPP38, RAB2A, ADNP, SLC31A2, PAPSS1, PCDHB12, ZNF516, CHIA, FAM182A,
GDF5, SMC4, EED, CAND1, SYPL1, ESRP1, CNPY2, NPM1, CDK2AP1, LILRB3, ELAVL1, MTDH, COPS5, GNAQ, SMC2, FOLR1, NPTN, RAB15, CHRNA5, BAHD1, VAPB, RNF114, HSPA14, ADRB3, COLEC12,
NKTR, NLRP2, INTS8, ST7, FAM111A, PNOC, CSNK1A1, RSU1, SEMA4A, CSTF3, SPAG8, LRRC59, EFHC2, RASGRF1, MALT1, KMT2D, TAP2, CCNG1, AVPI1, MBD2, COCH, DONSON, TDRD3, USP34, IQGAP1,
ARHGAP19, DRC11, MOB1A, TJP1, CSDE1, ARHGAP44, LIG4, GORASP2, JPT2, PRUNE1, PPP2R2D, GUCA1A, EIF4EBP2, FAT4, U2AF1, GJB1, ANKHD1, NTSR2, ZC3H13, TRAFD1, GNAI3, EMC2, MAB21L4, CORT, MCM10,
CTNNAL1, CSE1L, UBE2S, RAB9A, HEY2, BTG3, CTRL, MTNAP1, PRDX6, AGBL2, SMARCA5, TCAP, LRIG1, COPS8, TCF7L2, PSMA2, ISOC1, TUBBP5, MYO5C, KPNB1, SMARCC1, PDE4DIP, HNRNPF, AFG3L2, ANKS1B,
PIAS3, CBFA2T2, NSF, CHMP2B, PILRA, SLCO5A1, ARIH1, THTPA, PTENP1, PRCP, ROCK1, TYRO3, TIMM23, ARPC1A, NRDC, ANKRD26, GAD2, PRKRA, TUT1, PLAU, RMI1, MACROH2A2, MAPRE1, FOCAD, CAMKV,
PIGN, VCAN, HIGD1A, TRAK1, EIF4H, UBE2D2, RS1, MKI67, SNX27, CAB39, TCEA1, MMP28
